Gene set: Genes Down-Regulated In HD Grade 2 Markers In Human Frontal Lobe BA4 (HG-U133B) GSE3790
Species: Mus musculus
Database: Enrichr library HDSigDB Mouse 2021
Study: GSE3790
Set type: gene signatures collected for Huntington's disease research
Resource: https://www.hdinhd.org/

Genes (65):
- Cab39 (calcium binding protein 39)
- Lmo4 (LIM domain only 4)
- Trappc11 (trafficking protein particle complex 11)
- Diras1 (DIRAS family, GTP-binding RAS-like 1)
- Carns1 (carnosine synthase 1)
- Arl8b (ADP-ribosylation factor-like 8B)
- Gabra1 (gamma-aminobutyric acid type A receptor subunit alpha 1)
- Ndrg3 (N-myc downstream regulated gene 3)
- Ap2a1 (adaptor-related protein complex 2, alpha 1 subunit)
- Slc60a1 (solute carrier family 60 member 1)
- Gfm2 (G elongation factor, mitochondrial 2)
- Nap1l5 (nucleosome assembly protein 1-like 5)
- Ndfip2 (Nedd4 family interacting protein 2)
- Slc25a16 (solute carrier family 25 (mitochondrial carrier, Graves disease autoantigen), member 16)
- Cbln4 (cerebellin 4 precursor protein)
- Gdi2 (GDP dissociation inhibitor 2)
- Bace1 (beta-site APP cleaving enzyme 1)
- Scn8a (sodium channel, voltage-gated, type VIII, alpha)
- Pde1a (phosphodiesterase 1A, calmodulin-dependent)
- Ptpn5 (protein tyrosine phosphatase, non-receptor type 5)
- Rxfp1 (relaxin/insulin-like family peptide receptor 1)
- Jam3 (junction adhesion molecule 3)
- Vps35 (VPS35 retromer complex component)
- Scrn3 (secernin 3)
- Ociad1 (OCIA domain containing 1)
- Ipo11 (importin 11)
- Jazf1 (JAZF zinc finger 1)
- Vta1 (vesicle (multivesicular body) trafficking 1)
- Tollip (toll interacting protein)
- Scn4b (sodium channel, type IV, beta)
- Ndfip1 (Nedd4 family interacting protein 1)
- Ankrd29 (ankyrin repeat domain 29)
- Bpnt2 (3'(2'), 5'-bisphosphate nucleotidase 2)
- Lmbr1 (limb region 1)
- Cers6 (ceramide synthase 6)
- Susd4 (sushi domain containing 4)
- Chml (choroideremia-like)
- Ndufa10 (NADH:ubiquinone oxidoreductase subunit A10)
- Egr1 (early growth response 1)
- Ngef (neuronal guanine nucleotide exchange factor)
- Mkks (McKusick-Kaufman syndrome)
- Clec2l (C-type lectin domain family 2, member L)
- Akt3 (Akt serine/threonine kinase 3)
- Fbxl16 (F-box and leucine-rich repeat protein 16)
- Vxn (vexin)
- Ensa (endosulfine alpha)
- Actb (actin, beta)
- Slc16a6 (solute carrier family 16 (monocarboxylic acid transporters), member 6)
- Gsk3b (glycogen synthase kinase 3 beta)
- Scoc (short coiled-coil protein)
- Kcnq5 (potassium voltage-gated channel, subfamily Q, member 5)
- Gdap1 (ganglioside-induced differentiation-associated-protein 1)
- Reps2 (RALBP1 associated Eps domain containing protein 2)
- Slc25a40 (solute carrier family 25, member 40)
- Cdc50a (cell division cycle 50 P4-ATPase accessory subunit A)
- Kcnip4 (Kv channel interacting protein 4)
- Ube2ql1 (ubiquitin-conjugating enzyme E2Q family-like 1)
- Rhou (ras homolog family member U)
- Grin2a (glutamate receptor, ionotropic, NMDA2A (epsilon 1))
- Dnajc18 (DnaJ heat shock protein family (Hsp40) member C18)
- Ppp2ca (protein phosphatase 2 (formerly 2A), catalytic subunit, alpha isoform)
- Clip3 (CAP-GLY domain containing linker protein 3)
- Opalin (oligodendrocytic myelin paranodal and inner loop protein)
- P2ry12 (purinergic receptor P2Y, G-protein coupled 12)
- Gpcpd1 (glycerophosphocholine phosphodiesterase 1)
